CRCGN008_HEPG2_24H:F23
Homo sapiens, Harmonizome dataset Carcinogenome Chemical Perturbation Carcinogenicity Signatures

triprolidine.hcl monohydrate 2.37 um perturbation at 24 h in HEPG2 (Carcinogenome)

Set type: small molecule perturbation
Association: gene-small molecule perturbation associations by differential expression of gene following small molecule perturbation
Measurement: gene expression by L1000 assay

Increased expression (31):
ABCC5, AMDHD2, CGRRF1, CCNA1, CHMP6, NUDT9, MAPKAPK5, CD40, TIAM1, PRR15L, APBB2, CASP2, GPER1, RPA3, KLHL9, MCM3, TBP, POLR2I, KIF20A, NPDC1, GPATCH8, SMAD3, HSPB1, ADH5, ASPSCR1,
ECD, EPHA3, KRT19, AXIN1, EVL, RPP30

Decreased expression (27):
- LDHD (lactate dehydrogenase D)
- PLEKHJ1 (pleckstrin homology domain containing J1)
- ITFG1 (integrin alpha FG-GAP repeat containing 1)
- IARS2 (isoleucyl-tRNA synthetase 2, mitochondrial)
- CD320 (CD320 molecule)
- DNAJA3 (DnaJ heat shock protein family (Hsp40) member A3)
- HLA-DMA (major histocompatibility complex, class II, DM alpha)
- FASTKD5 (FASTK mitochondrial RNA regulator 5)
- CCNB2 (cyclin B2)
- CASP3 (caspase 3)
- RAI14 (retinoic acid induced 14)
- CCNB1 (cyclin B1)
- PRPF4 (pre-mRNA splicing tri-snRNP complex factor PRPF4)
- CDC25B (cell division cycle 25B)
- FIS1 (fission, mitochondrial 1)
- RBM6 (RNA binding motif protein 6)
- DDIT4 (DNA damage inducible transcript 4)
- OXA1L (OXA1L mitochondrial inner membrane insertase)
- ATF5 (activating transcription factor 5)
- NISCH (nischarin)
- RNF167 (ring finger protein 167)
- WASHC4 (WASH complex subunit 4)
- SLC2A6 (solute carrier family 2 member 6)
- LORICRIN (loricrin cornified envelope precursor protein)
- CPAMD8 (C3 and PZP like alpha-2-macroglobulin domain containing 8)
- SERPINB7 (serpin family B member 7)
- MACIR (macrophage immunometabolism regulator)
